Organism: Homo sapiens
Source: Harmonizome dataset LINCS L1000 CMAP Chemical Perturbation Consensus Signatures
Set type: small molecule perturbation
Association: gene-small molecule associations by differential expression of gene following small molecule perturbation
Measurement: gene expression by L1000 assay

Increased expression (76):
- GAPDH (glyceraldehyde-3-phosphate dehydrogenase)
- DENND1A (DENN domain containing 1A)
- THAP11 (THAP domain containing 11)
- BCL2L14 (BCL2 like 14)
- SPCS1 (signal peptidase complex subunit 1)
- ATP1B1 (ATPase Na+/K+ transporting subunit beta 1)
- NDC1 (NDC1 transmembrane nucleoporin)
- FAM13A (family with sequence similarity 13 member A)
- CDCA3 (cell division cycle associated 3)
- NEUROD2 (neuronal differentiation 2)
- TAC3 (tachykinin precursor 3)
- ATP10B (ATPase phospholipid transporting 10B (putative))
- IL15 (interleukin 15)
- XIC (X chromosome inactivation center)
- EMC6 (ER membrane protein complex subunit 6)
- GPA33 (glycoprotein A33)
- FIRRM (FIGNL1 interacting regulator of recombination and mitosis)
- LSM8 (LSM8 homolog, U6 small nuclear RNA associated)
- VANGL1 (VANGL planar cell polarity protein 1)
- FKBP15 (FKBP prolyl isomerase family member 15)
- MAGEC1 (MAGE family member C1)
- GRIN2C (glutamate ionotropic receptor NMDA type subunit 2C)
- SF3B5 (splicing factor 3b subunit 5)
- SLC31A2 (solute carrier family 31 member 2)
- GUCY2C (guanylate cyclase 2C)
- PTCH2 (patched 2)
- CLDN15 (claudin 15)
- CHN1 (chimerin 1)
- MMP12 (matrix metallopeptidase 12)
- TKTL1 (transketolase like 1)
- HES1 (hes family bHLH transcription factor 1)
- S100A9 (S100 calcium binding protein A9)
- POLQ (DNA polymerase theta)
- PROSER1 (proline and serine rich 1)
- PKP2 (plakophilin 2)
- RPL26 (ribosomal protein L26)
- PDCD1LG2 (programmed cell death 1 ligand 2)
- UQCRH (ubiquinol-cytochrome c reductase hinge protein)
- CCDC68 (coiled-coil domain containing 68)
- CD302 (CD302 molecule)
- COL4A5 (collagen type IV alpha 5 chain)
- ZIM2 (zinc finger imprinted 2)
- CISH (cytokine inducible SH2 containing protein)
- KCNMB3 (potassium calcium-activated channel subfamily M regulatory beta subunit 3)
- MBD5 (methyl-CpG binding domain protein 5)
- TMEM11 (transmembrane protein 11)
- UQCRB (ubiquinol-cytochrome c reductase binding protein)
- ZNF215 (zinc finger protein 215)
- VIL1 (villin 1)
- RPS11 (ribosomal protein S11)
- CENPE (centromere protein E)
- PRPH2 (peripherin 2)
- WDR55 (WD repeat domain 55)
- PPP1R26 (protein phosphatase 1 regulatory subunit 26)
- MAN1A2 (mannosidase alpha class 1A member 2)
- ROCK2 (Rho associated coiled-coil containing protein kinase 2)
- PGCKA1 (PDCD10 and GCKIII kinases associated 1)
- CHRNB1 (cholinergic receptor nicotinic beta 1 subunit)
- CEP85 (centrosomal protein 85)
- CLC (Charcot-Leyden crystal galectin)
- PI3 (peptidase inhibitor 3)
- AGR2 (anterior gradient 2, protein disulphide isomerase family member)
- KRT75 (keratin 75)
- UQCR10 (ubiquinol-cytochrome c reductase, complex III subunit X)
- RABL6 (RAB, member RAS oncogene family like 6)
- GRM1 (glutamate metabotropic receptor 1)
- BTG2-DT (BTG2 divergent transcript)
- CEACAM4 (CEA cell adhesion molecule 4)
- NAA35 (N-alpha-acetyltransferase 35, NatC auxiliary subunit)
- KIF23 (kinesin family member 23)
- QSER1 (glutamine and serine rich 1)
- KANK1 (KN motif and ankyrin repeat domains 1)
- KAT8 (lysine acetyltransferase 8)
- RPL35A (ribosomal protein L35a)
- NR2F2 (nuclear receptor subfamily 2 group F member 2)
- GREM1 (gremlin 1, DAN family BMP antagonist)

Decreased expression (84):
- NFATC3 (nuclear factor of activated T cells 3)
- TCEA2 (transcription elongation factor A2)
- SCN3A (sodium voltage-gated channel alpha subunit 3)
- CHP1 (calcineurin like EF-hand protein 1)
- ZDHHC6 (zDHHC palmitoyltransferase 6)
- DNTT (DNA nucleotidylexotransferase)
- CBR3 (carbonyl reductase 3)
- PENK (proenkephalin)
- DZANK1 (double zinc ribbon and ankyrin repeat domains 1)
- DENR (density regulated re-initiation and release factor)
- HESX1 (HESX homeobox 1)
- FCF1 (FCF1 rRNA-processing protein)
- LINC02249 (long independently transcribed non-coding RNA 2249)
- EFR3A (EFR3 homolog A)
- GGTLC2 (gamma-glutamyltransferase light chain 2)
- PCNX2 (pecanex 2)
- PGAP2 (post-GPI attachment to proteins 2)
- TARBP1 (tRNA guanosine 2 -O-methyltransferase TARBP1)
- UBA5 (ubiquitin like modifier activating enzyme 5)
- VPS41 (VPS41 subunit of HOPS complex)
- GDAP1L1 (ganglioside induced differentiation associated protein 1 like 1)
- MATK (megakaryocyte-associated tyrosine kinase)
- KRI1 (KRI1 homolog)
- CRNKL1 (crooked neck pre-mRNA splicing factor 1)
- AMT (aminomethyltransferase)
- POU3F1 (POU class 3 homeobox 1)
- ZBTB20 (zinc finger and BTB domain containing 20)
- NOD1 (nucleotide binding oligomerization domain containing 1)
- SAA3P (serum amyloid A3, pseudogene)
- RBKS (ribokinase)
- VAV1 (vav guanine nucleotide exchange factor 1)
- ATF7IP2 (activating transcription factor 7 interacting protein 2)
- BAAT (bile acid-CoA:amino acid N-acyltransferase)
- PSMB8 (proteasome 20S subunit beta 8)
- ABHD2 (abhydrolase domain containing 2, acylglycerol lipase)
- HPN (hepsin)
- ELAPOR1 (endosome-lysosome associated apoptosis and autophagy regulator 1)
- CYP2A13 (cytochrome P450 family 2 subfamily A member 13)
- OGDHL (oxoglutarate dehydrogenase L)
- PHF20L1 (PHD finger protein 20 like 1)
- ID4 (inhibitor of DNA binding 4)
- BCL2 (BCL2 apoptosis regulator)
- ARHGAP4 (Rho GTPase activating protein 4)
- GLO1 (glyoxalase I)
- AKAP13 (A-kinase anchoring protein 13)
- SLC9A7 (solute carrier family 9 member A7)
- MINDY1 (MINDY lysine 48 deubiquitinase 1)
- PNMA3 (PNMA family member 3)
- ACSS3 (acyl-CoA synthetase short chain family member 3)
- GOLGA2P5 (GOLGA2 pseudogene 5)
- AHI1 (Abelson helper integration site 1)
- RALGAPA1 (Ral GTPase activating protein catalytic subunit alpha 1)
- SYCP2 (synaptonemal complex protein 2)
- THOC1 (THO complex subunit 1)
- ARSL (arylsulfatase L)
- ALG13 (ALG13 UDP-N-acetylglucosaminyltransferase subunit)
- MMP7 (matrix metallopeptidase 7)
- RETREG1 (reticulophagy regulator 1)
- MDM4 (MDM4 regulator of p53)
- IFNW1 (interferon omega 1)
- GPR157 (G protein-coupled receptor 157)
- RTEL1 (regulator of telomere elongation helicase 1)
- ATP8B3 (ATPase phospholipid transporting 8B3)
- GNAT1 (G protein subunit alpha transducin 1)
- PNMA2 (PNMA family member 2)
- HLA-DMA (major histocompatibility complex, class II, DM alpha)
- RFC2 (replication factor C subunit 2)
- SERPINF2 (serpin family F member 2)
- RGS14 (regulator of G protein signaling 14)
- RUBCNL (rubicon like autophagy enhancer)
- CCT6B (chaperonin containing TCP1 subunit 6B)
- GDF2 (growth differentiation factor 2)
- SMO (smoothened, frizzled class receptor)
- MAP2K7 (mitogen-activated protein kinase kinase 7)
- LAT2 (linker for activation of T cells family member 2)
- CLSPN (claspin)
- CASP9 (caspase 9)
- TTLL1 (TTL family tubulin polyglutamylase complex subunit L1)
- PHKA2 (phosphorylase kinase regulatory subunit alpha 2)
- CRYGB (crystallin gamma B)
- NANOG (Nanog homeobox)
- SEZ6L2 (seizure related 6 homolog like 2)
- CHI3L1 (chitinase 3 like 1)
- FKBP6 (FKBP prolyl isomerase family member 6 (inactive))

Set: BRD-K15358569
